BG-1018
Homo sapiens, Enrichr library LINCS L1000 Chem Pert Consensus Sigs

Set type: genes differentially expressed after treatment with a drug or compound
Resource: https://maayanlab.cloud/sigcom-lincs/#/Download

Up-regulated or higher (249):
ABCF2, ACTN1, ACTN4, ADAMDEC1, ADARB1, ADORA2B, ALDH1A1, ALDH3A2, APOD, ARID5B, ATP1A1, ATP6V0E2, B3GNT2, B4GALT3, BECN1, BRD1, BSG, C1RL, C3, CA2, CALML5, CALR, CAV1, CCL19, CCL2,
CCL8, CCN3, CCNB1, CD74, CD9, CDC40, CEACAM6, CHI3L1, CHN1, CHST1, CITED2, CLCA2, CLDN1, CLMN, CNN3, CNP, CNPY3, COCH, COL7A1, COPS7A, CSTA, CTNND1, CTPS1, CTSH, CXCL10,
CXCL13, CXCL9, CYB5A, CYBRD1, DDX24, DHCR24, DHCR7, DKK1, DNAJA3, DNM1L, DTX4, EFEMP1, EFNA1, EIF2S3, EIF3K, EML3, ENO2, ENPP2, ENSA, EPB41L4B, EPHX1, ETHE1, F13A1, FARSA, FBLN1,
FCER1A, FMO5, GABRP, GCH1, GLG1, GLUL, GMPR2, GOT2, GPATCH8, GPI, GPNMB, GPR18, GSAP, GSN, GSTP1, HLA-DQA1, HLA-DQB1, HLA-DQB2, HPGD, HSPA2, HSPA4L, IL18, IL7, IPO13, IRF6,
JUP, KAT7, KCNN4, KCNS3, KLF5, KLHDC3, KMO, KRT14, KRT15, KRT17, KRT23, KRT5, KRT6A, KRT6B, KRT81, LGALS8, LIMD2, LIMK2, LITAF, LPAR1, LUM, LYPD3, MAN1C1, MAP7, MKNK1,
MMP12, MOXD1, MRPS12, MRPS27, MS4A1, MT1X, MTA1, MTUS1, MYC, NCK1, NCKIPSD, NDRG2, NFKBIB, NIT1, NNT, NPY, NVL, NXN, OLFML2A, OXA1L, P2RY13, P2RY14, PAK1, PAK6, PERP,
PEX11B, PIN1, PIP, PITX1, PKM, PKP1, PLAU, PLEK2, PLK2, POLR2K, PON3, POU4F1, PPL, PRPS2, PRSS12, PRUNE1, PSMB5, PTGDS, PYCARD, QRSL1, RAB5C, RARRES1, RCAN1, RCAN2, RELB,
RGL1, RGS13, RHOH, RNF19B, ROGDI, RUVBL2, S100A14, S100A2, S100A8, S100A9, SAP30, SCGB1A1, SCPEP1, SDC4, SELENBP1, SELENOP, SERPINB3, SERPINB5, SERPINI1, SHB, SHC1, SIX2, SLAMF8, SLC11A2, SLC16A1,
SLC1A1, SLC2A1, SLC2A3, SLC31A2, SLC39A14, SLPI, SMAGP, SMARCA2, SMC1A, SMPDL3A, SOCS1, SOD2, SORBS2, SOX9, SPAG1, SPAG6, SPIB, SPINT2, SPRR1B, SPRY1, SPTBN1, STAP1, STK38L, STK39, STX1A,
TAGLN2, TCF4, TCN1, TFEB, TFRC, TGFB1, TGFBI, TGFBR3, THY1, TMEM259, TMEM45A, TPSAB1, TPSB2, TRIB2, TRIM29, TUBA4A, TXNIP, UGT8, USP21, VEGFA, VSNL1, WEE1, ZC3H12A, ZNF750

Down-regulated or lower (246):
ABAT, ADA2, ADAM9, ADGRL4, AHNAK, AKAP12, ALAS2, ALCAM, ALOX5, ANGPTL2, ANP32B, ANXA1, ANXA11, ANXA5, ARHGAP29, ARMCX2, ARMCX3, ARMCX6, ASCL1, ASRGL1, ATF3, ATP1A2, ATP8B1, BAG3, BCHE,
BEX4, BMP6, BMP7, BST2, CBS, CCDC92, CD300A, CD36, CDH2, CDV3, CHAC1, CHD7, CHL1, CLDN3, CLIC1, CLIC5, CMTM6, COL3A1, COTL1, CPS1, CRK, CXCL8, CYBA, DACH1, DDHD2,
DDIT4, DEFA5, DEFA6, DEFB4A, DHRS2, DIP2A, DLD, DMTF1, DOK5, EEF1A2, EEF1D, EIF4E2, EIF4EBP1, ENOPH1, ENPEP, ERLIN2, ERP44, FABP4, FBP1, FBXW12, FGFR1, FHL1, FLNC, FLRT3, FMO1,
FNBP1L, FSTL1, FZD6, G0S2, GALNT6, GBA3, GDF15, GMPR, GNAS, GNG11, GNG5, GOLT1B, GREB1, HAUS2, HBB, HERPUD1, HEY1, HIRA, HMG20B, HMOX1, HSPA13, HSPD1, HTATIP2, ICAM2, ID4,
IFI27, IFI44, IFI44L, IFI6, IFNAR2, IGFBP5, IKZF1, IMPDH2, IRAK1, ISG15, KCNJ16, KCNQ2, KIAA0753, KIF1A, LRRC17, LRRFIP1, LSM1, LYPD1, MAFB, MAGEA12, MAGEA3, MAGEA6, MAP4K4, MFSD12, MGLL,
MME, MPDZ, MPO, MSX1, MX1, MXI1, MZB1, NAP1L1, NOTCH2NLA, NPTX2, NRCAM, NRP1, NT5C2, OLFM1, OXTR, PABPC4, PCDH9, PDIA3, PDZK1, PDZRN3, PEG3, PKIA, PLA2G2A, PLBD1, PLCB1,
PLIN2, PLS1, POGLUT2, POLR1B, PRDX4, PRKAR2B, PRKD1, PRR11, PSAT1, PTX3, QKI, RAB5IF, RABGGTB, RAC1, RAI2, RAN, RBP1, RCBTB2, RCN1, REG1A, REG3A, RELN, RHOBTB1, RHOBTB3, RNF167,
RNF7, RPS27L, RPS6KA2, RSRP1, SATB2, SCAF4, SCG3, SEC61G, SEMA6A, SERPINA3, SLC16A4, SLC17A3, SLC1A4, SLC2A10, SLC30A1, SLC33A1, SLC6A1, SLC7A11, SOX17, SPARC, SPON1, SPON2, SRGN, SRPX, SST,
STK10, STON1, TAL1, TAOK1, TBL1X, TCEAL9, TCIM, TFF1, TFF3, TFPI, TFPI2, THBS4, TIMP4, TMEM100, TNKS2, TNNT1, TPBG, TRIOBP, TRPS1, TSPAN12, TXN, TYROBP, U2AF1, UBQLN2, UCP2,
UGT2B28, USP3, VCAN, VPS28, VWF, WDR19, WWTR1, XBP1, XPOT, ZBTB10, ZBTB20, ZC2HC1A, ZC3HAV1, ZEB1, ZFPM2, ZIC1, ZNF160, ZNF586, ZNF611, ZNF721, ZNF83
